BRD-K40175214_torin-1_SKBR3_24_h_1.11_um
Homo sapiens, Harmonizome dataset LINCS L1000 CMAP Signatures of Differentially Expressed Genes for Small Molecules

Set type: small molecule perturbation
Association: gene-small molecule associations by differential expression of gene following small molecule perturbation
Measurement: gene expression by L1000 assay

Increased expression (137):
- NRIP1 (nuclear receptor interacting protein 1)
- MARF1 (meiosis regulator and mRNA stability factor 1)
- WIPI1 (WD repeat domain, phosphoinositide interacting 1)
- PTPN12 (protein tyrosine phosphatase non-receptor type 12)
- RANBP2 (RAN binding protein 2)
- TBC1D9 (TBC1 domain family member 9)
- HBP1 (HMG-box transcription factor 1)
- EEF1D (eukaryotic translation elongation factor 1 delta)
- GULP1 (GULP PTB domain containing engulfment adaptor 1)
- MXI1 (MAX interactor 1, dimerization protein)
- RAB9A (RAB9A, member RAS oncogene family)
- GOLGB1 (golgin B1)
- CBLB (Cbl proto-oncogene B)
- CPM (carboxypeptidase M)
- CYTH1 (cytohesin 1)
- NCOA3 (nuclear receptor coactivator 3)
- IER3 (immediate early response 3)
- IGBP1 (immunoglobulin binding protein 1)
- KDM3A (lysine demethylase 3A)
- GRB7 (growth factor receptor bound protein 7)
- EXOC1 (exocyst complex component 1)
- MYO1D (myosin ID)
- TFPI (tissue factor pathway inhibitor)
- DEPP1 (DEPP autophagy regulator 1)
- PRKCH (protein kinase C eta)
- 1060P11.3
- LAMB1 (laminin subunit beta 1)
- ANGPTL2 (angiopoietin like 2)
- SIDT2 (SID1 transmembrane family member 2)
- LXN (latexin)
- NMI (N-myc and STAT interactor)
- EIF2S3 (eukaryotic translation initiation factor 2 subunit gamma)
- FOXO3 (forkhead box O3)
- NBR1 (NBR1 autophagy cargo receptor)
- SERINC1 (serine incorporator 1)
- CPD (carboxypeptidase D)
- TXNIP (thioredoxin interacting protein)
- MAFF (MAF bZIP transcription factor F)
- GLRX (glutaredoxin)
- PRAME (PRAME nuclear receptor transcriptional regulator)
- KLHL24 (kelch like family member 24)
- EEF2 (eukaryotic translation elongation factor 2)
- SH3YL1 (SH3 and SYLF domain containing 1)
- SNHG32 (small nucleolar RNA host gene 32)
- HNMT (histamine N-methyltransferase)
- SYT17 (synaptotagmin 17)
- DUSP4 (dual specificity phosphatase 4)
- RGS10 (regulator of G protein signaling 10)
- SLC38A2 (solute carrier family 38 member 2)
- ICA1 (islet cell autoantigen 1)
- CDK7 (cyclin dependent kinase 7)
- N4BP2L2 (NEDD4 binding protein 2 like 2)
- TBC1D8 (TBC1 domain family member 8)
- CD55 (CD55 molecule (Cromer blood group))
- GDF15 (growth differentiation factor 15)
- H2AC6 (H2A clustered histone 6)
- CLDN4 (claudin 4)
- IRS2 (insulin receptor substrate 2)
- SOX9 (SRY-box transcription factor 9)
- GAB2 (GRB2 associated binding protein 2)
- CTDSP2 (CTD small phosphatase 2)
- SLC12A2 (solute carrier family 12 member 2)
- ABCC3 (ATP binding cassette subfamily C member 3)
- AMIGO2 (adhesion molecule with Ig like domain 2)
- RIOK3 (RIO kinase 3)
- HES1 (hes family bHLH transcription factor 1)
- KLHDC2 (kelch domain containing 2)
- ABCG1 (ATP binding cassette subfamily G member 1)
- PAPSS2 (3'-phosphoadenosine 5'-phosphosulfate synthase 2)
- GLG1 (golgi glycoprotein 1)
- TSPAN4 (tetraspanin 4)
- SYF2 (SYF2 pre-mRNA splicing factor)
- CANT1 (calcium activated nucleotidase 1)
- HLA-E (major histocompatibility complex, class I, E)
- RAP1GAP (RAP1 GTPase activating protein)
- BTG1 (BTG anti-proliferation factor 1)
- VPS28 (VPS28 subunit of ESCRT-I)
- CAMK2N1 (calcium/calmodulin dependent protein kinase II inhibitor 1)
- MLPH (melanophilin)
- CDKN1C (cyclin dependent kinase inhibitor 1C)
- CDKN1B (cyclin dependent kinase inhibitor 1B)
- GCC2 (GRIP and coiled-coil domain containing 2)
- IRS1 (insulin receptor substrate 1)
- DNAJC12 (DnaJ heat shock protein family (Hsp40) member C12)
- CST1 (cystatin SN)
- RPL36 (ribosomal protein L36)
- EIF3D (eukaryotic translation initiation factor 3 subunit D)
- NEDD9 (neural precursor cell expressed, developmentally down-regulated 9)
- ELF3 (E74 like ETS transcription factor 3)
- SAT1 (spermidine/spermine N1-acetyltransferase 1)
- PTX3 (pentraxin 3)
- INPP4B (inositol polyphosphate-4-phosphatase type II B)
- MGLL (monoglyceride lipase)
- HOOK2 (hook microtubule tethering protein 2)
- ASMTL (acetylserotonin O-methyltransferase like)
- MYOF (myoferlin)
- AGR2 (anterior gradient 2, protein disulphide isomerase family member)
- TOX3 (TOX high mobility group box family member 3)
- TCF7L2 (transcription factor 7 like 2)
- H2AC25 (H2A clustered histone 25)
- S100P (S100 calcium binding protein P)
- EFNA1 (ephrin A1)
- POLR1D (RNA polymerase I and III subunit D)
- AXIN1 (axin 1)
- HEBP1 (heme binding protein 1)
- STAT6 (signal transducer and activator of transcription 6)
- PNRC1 (proline rich nuclear receptor coactivator 1)
- GPR137B (G protein-coupled receptor 137B)
- RNF103 (ring finger protein 103)
- MVP (major vault protein)
- CIRBP (cold inducible RNA binding protein)
- CCNG2 (cyclin G2)
- NCK2 (NCK adaptor protein 2)
- CEACAM5 (CEA cell adhesion molecule 5)
- BTG2 (BTG anti-proliferation factor 2)
- SPSB3 (splA/ryanodine receptor domain and SOCS box containing 3)
- ZKSCAN1 (zinc finger with KRAB and SCAN domains 1)
- EIF3L (eukaryotic translation initiation factor 3 subunit L)
- MYO6 (myosin VI)
- RAB11FIP1 (RAB11 family interacting protein 1)
- TMC5 (transmembrane channel like 5)
- ZNF217 (zinc finger protein 217)
- FOXO4 (forkhead box O4)
- CD99 (CD99 molecule (Xg blood group))
- AVPI1 (arginine vasopressin induced 1)
- DSG2 (desmoglein 2)
- ZNF277 (zinc finger protein 277)
- CTSL (cathepsin L)
- GALNT7 (polypeptide N-acetylgalactosaminyltransferase 7)
- ANXA11 (annexin A11)
- CEACAM6 (CEA cell adhesion molecule 6)
- RSL1D1 (ribosomal L1 domain containing 1)
- ZFAND5 (zinc finger AN1-type containing 5)
- EIF4B (eukaryotic translation initiation factor 4B)
- TIMP2 (TIMP metallopeptidase inhibitor 2)
- MARCKS (myristoylated alanine rich protein kinase C substrate)
- KLF6 (KLF transcription factor 6)

Decreased expression (169):
FOLR1, EZH2, LTF, ICMT, TCL1A, INSIG1, DCK, SLC5A6, FGA, GPX3, SDF2L1, CHI3L1, CCNA2, LBR, HPRT1, PLOD2, DSCC1, POLE2, PTTG1, KRT6A, FADS2, TPSB2, KRT6B, NCAM1, CKS2,
ATP6V0E2, PTGDS, MAK16, SELENOT, GINS2, RFC3, CDK1, CPE, FABP1, PGRMC1, FGFR3, OIP5, IGKV1-5, CYB5R2, WSB2, LUM, ORM1, ATAD2, LMNB1, TRIP13, STMN1, KRT5, TMPO, C3, RCAN2,
SLC16A1, PLK1, IL1R2, S100A2, CENPA, TCF4, CDKN3, PCP4, JCHAIN, SMC4, HACD3, FGG, C4BPA, CDC42, HSPH1, DHCR24, SCD, COL1A2, UBE2S, CDC7, CTPS1, DTL, BIRC5, SERPINA1, IGL,
EBP, CHORDC1, KIF15, BMP2, EFS, PHGDH, SRM, MCM10, MYBL1, HACD2, MYCBP, CXCL13, CCL2, SPP1, TUBG1, RAB5IF, KRT14, TMEM47, SLPI, C1S, PCNA, CDC20, SUB1, RARRES1, CKS1B,
ABAT, CCDC86, GINS1, BUB1, SPARCL1, PGC, VBP1, PSENEN, TYMS, EFEMP1, PNP, ZWINT, PRPS1, TEX2, ANP32E, RRM2, POSTN, DCXR, SSX2IP, TPSAB1, MELK, KRT15, PBK, KIF20A, HLA-DQA1,
ALB, ACAT2, LMO4, ENO1, POU2AF1, GGH, REEP1, CCND3, ABCD3, TF, CCL19, IGKC, DONSON, FEN1, GNAS, KPNA2, CLU, POLR2I, GCLM, IFRD2, LAPTM4B, CYCS, MYBL2, AKR1B10, SRPRB,
HIGD1A, ADH1B, NAT1, PPIC, MCM4, LAGE3, CALR, ALDH1A1, PDE8B, NME1, SIGMAR1, CSTA, MSMO1, HSPA1A, AURKA, COL4A5, NCAPG, CENPU, PARP2
